# CPC019 A375 6H-BRD-K30849099-10.0

Organism: Homo sapiens
Source: Enrichr library LINCS L1000 Chem Pert
Set type: genes differentially expressed after treatment with a drug or compound
Resource: https://clue.io/

Up-regulated or higher (44):
ADCY2 ALG12 ALG8 ANKRA2 APOC4 ARHGEF3 ARIH1 ARSD ASGR2 AURKA BHLHE40 BIRC2 C11orf71 CCND2 CDKN1A CEP104 COLGALT2 COPZ2 DMWD DNMT1 ELF5 EPOR ERG FGA FOXI1
GGCX GZMK HLF HOMER2 IPO9 LEPR LHCGR MTERF3 NABP1 NR0B1 NR0B2 P4HA2 PDHX SFRP1 SLC14A2 SMNDC1 TBC1D1 TCERG1 ZWINT

Down-regulated or lower (54):
CD81 CARMIL1 TMEM97 APIP IREB2 CALU TP53BP1 CTNNAL1 IL22RA1 AICDA AKT1 AMPD2 MTCL1 IFNA14 TWF2 ADAMTS7 EBLN2 DTNA HFE B3GALT1 TDRD3 GINS2 CD164 CDKN2D CCDC40
ANXA2P1 EBP POP4 AP1S1 TIAM1 ERLIN1 CLEC7A FOXJ3 CLN3 EP300 ADH5 ALPG DNPH1 NPRL2 PRAMEF11 ADCY9 ANKRD10 ACSBG1 CACNA1I ARHGAP25 CACNB1 AMDHD2 KLHL22 ATP5MJ PHKG2
ANKRD12 CCDC33 FAM120A APPBP2
